Organism: Homo sapiens
Source: Enrichr library Table Mining of CRISPR Studies
Set type: hits from tables of published CRISPR screens

Genes (30):
SACS, GNL3, FARSA, DDX27, VASH2, IMMT, RBM28, PALS2, STK4, WDR37, SLC25A32, ITGB1, TOMM40, MMP1, DDX18, PAM16, PTER, DOHH, MAP3K5, SYNCRIP, ZMYND19, SDAD1, LRRC59, TXNRD1, FANCM,
ECE2, BLM, PDK4, DNTTIP2, FAM114A2

Gene list: Induction hgf heszele chacon al, PMC5159920 (Table2)
Study: PMC5159920
